Organism: Homo sapiens
Source: Harmonizome dataset Tahoe Therapeutics Tahoe 100M Perturbation Atlas
Set type: drug perturbation
Association: gene-drug perturbation associations by differential expression of gene following drug perturbation
Measurement: gene expression by RNA-seq

Increased expression (100):
FN1, CDH11, GAPDH, RASSF8, GDA, ZC3HAV1, COL5A2, TGFBI, PDE4D, NPAS2, FTH1, RPS6, ELL2, CD109, SMYD3, SPOCK1, TRIO, BZW1, BASP1, PCBP3, COL8A1, ADAMTS6, SRGAP1, EPB41L3, STC1,
RPS2, DGKD, PYGL, DST, NEK7, SPAG9, KMT2C, KYNU, PM20D1, TPT1, PDGFA, DOCK5, FAM13A, FNDC3A, PLCB1, PDLIM5, YBX3, CD55, DCBLD2, P3H2, HLA-B, JMJD1C, RPL11, PRRC2C, SPTBN1,
RPL13A, HLA-A, SLC25A6, WSB1, EIF1, SLC39A8, PITPNC1, SERPINE2, SLC7A11, TNFRSF19, BNIP3, NR4A1, HILPDA, PABPC1, PTPN12, ANXA1, CYP1B1, RPL28, TAF1D, ZEB2, S100A6, POLR2A, TBXT, RBPJ, LRRFIP1,
RPL36, OASL, PNISR, GPRIN3, RTN1, SLC25A5, GOLGA4, TENT5A, TFPI, OSMR, SCD, CRLF2, HP1BP3, ADGRD1, ANKRD11, BCAR3, KDM6A, SEMA3A, MKI67, RPL37, EIF3A, MCL1, CTSC, TMX4, BMERB1

Decreased expression (100):
- VIM (vimentin)
- TMSB10 (thymosin beta 10)
- UBC (ubiquitin C)
- RPS27A (ribosomal protein S27a)
- PKM (pyruvate kinase M1/2)
- HSP90AB1 (heat shock protein 90 alpha family class B member 1)
- TXNRD1 (thioredoxin reductase 1)
- NPM1 (nucleophosmin 1)
- HSPA5 (heat shock protein family A (Hsp70) member 5)
- HSP90AA1 (heat shock protein 90 alpha family class A member 1)
- ASPH (aspartate beta-hydroxylase)
- RPS24 (ribosomal protein S24)
- EEF2 (eukaryotic translation elongation factor 2)
- AHNAK (AHNAK nucleoprotein)
- RPL31 (ribosomal protein L31)
- ENO1 (enolase 1)
- PCBP2 (poly(rC) binding protein 2)
- RPL4 (ribosomal protein L4)
- PRKN (parkin RBR E3 ubiquitin protein ligase)
- CTNNA1 (catenin alpha 1)
- LDHA (lactate dehydrogenase A)
- RPLP1 (ribosomal protein lateral stalk subunit P1)
- TKT (transketolase)
- GRAMD1B (GRAM domain containing 1B)
- SOD2 (superoxide dismutase 2)
- TPM3 (tropomyosin 3)
- HNRNPA2B1 (heterogeneous nuclear ribonucleoprotein A2/B1)
- DPP10 (dipeptidyl peptidase like 10)
- DNAJC5 (DnaJ heat shock protein family (Hsp40) member C5)
- CALM1 (calmodulin 1)
- LSAMP (limbic system associated membrane protein)
- PDIA4 (protein disulfide isomerase family A member 4)
- IMMP2L (inner mitochondrial membrane peptidase subunit 2)
- NAP1L1 (nucleosome assembly protein 1 like 1)
- GBE1 (1,4-alpha-glucan branching enzyme 1)
- PHLDA1 (pleckstrin homology like domain family A member 1)
- RPL23 (ribosomal protein L23)
- CADM2 (cell adhesion molecule 2)
- CDH13 (cadherin 13)
- LRPPRC (leucine rich pentatricopeptide repeat containing)
- RPS23 (ribosomal protein S23)
- RPS5 (ribosomal protein S5)
- EEF1A1 (eukaryotic translation elongation factor 1 alpha 1)
- RPS17 (ribosomal protein S17)
- IFIT3 (interferon induced protein with tetratricopeptide repeats 3)
- RPL5 (ribosomal protein L5)
- ADARB1 (adenosine deaminase RNA specific B1)
- HSPA9 (heat shock protein family A (Hsp70) member 9)
- HNRNPU (heterogeneous nuclear ribonucleoprotein U)
- RAD51B (RAD51 paralog B)
- SQSTM1 (sequestosome 1)
- AGAP1 (ArfGAP with GTPase domain, ankyrin repeat and PH domain 1)
- IARS2 (isoleucyl-tRNA synthetase 2, mitochondrial)
- NRXN3 (neurexin 3)
- DYNC1H1 (dynein cytoplasmic 1 heavy chain 1)
- PTPN14 (protein tyrosine phosphatase non-receptor type 14)
- MATR3 (matrin 3)
- RGS2 (regulator of G protein signaling 2)
- DDX3X (DEAD-box helicase 3 X-linked)
- POTEF (POTE ankyrin domain family member F)
- CALM2 (calmodulin 2)
- TEAD1 (TEA domain transcription factor 1)
- FTL (ferritin light chain)
- PNRC1 (proline rich nuclear receptor coactivator 1)
- INTS6 (integrator complex subunit 6)
- PRELID2 (PRELI domain containing 2)
- TAF15 (TATA-box binding protein associated factor 15)
- ATRX (ATRX chromatin remodeler)
- NBEAL1 (neurobeachin like 1)
- CCT4 (chaperonin containing TCP1 subunit 4)
- AUTS2 (activator of transcription and developmental regulator AUTS2)
- SFPQ (splicing factor proline and glutamine rich)
- YWHAZ (tyrosine 3-monooxygenase/tryptophan 5-monooxygenase activation protein zeta)
- CCT5 (chaperonin containing TCP1 subunit 5)
- SMG1 (SMG1 nonsense mediated mRNA decay associated PI3K related kinase)
- CTSL (cathepsin L)
- DDX1 (DEAD-box helicase 1)
- EXT1 (exostosin glycosyltransferase 1)
- MARCHF1 (membrane associated ring-CH-type finger 1)
- PLK2 (polo like kinase 2)
- DNAJA1 (DnaJ heat shock protein family (Hsp40) member A1)
- ARHGEF7 (Rho guanine nucleotide exchange factor 7)
- SPDYA (speedy/RINGO cell cycle regulator family member A)
- ZSWIM6 (zinc finger SWIM-type containing 6)
- GPC6 (glypican 6)
- IPO7 (importin 7)
- PTGES3 (prostaglandin E synthase 3)
- HIVEP2 (HIVEP zinc finger 2)
- LINGO2 (leucine rich repeat and Ig domain containing 2)
- CALR (calreticulin)
- FUS (FUS DNA/RNA binding protein)
- CHD4 (chromodomain helicase DNA binding protein 4)
- LGALS3 (galectin 3)
- USP34 (ubiquitin specific peptidase 34)
- EDEM3 (ER degradation enhancing alpha-mannosidase like protein 3)
- ANTXR1 (ANTXR cell adhesion molecule 1)
- NALF1 (NALCN channel auxiliary factor 1)
- ADARB2 (adenosine deaminase RNA specific B2 (inactive))
- EIF4G2 (eukaryotic translation initiation factor 4 gamma 2)
- ATP1B3 (ATPase Na+/K+ transporting subunit beta 3)

Set: Esmolol (hydrochloride)_NCI-H460
Esmolol (hydrochloride) perturbation in NCI-H460 cell line (Tahoe Therapeutics)
